Set: BRD-K47906330
Species: Homo sapiens
Database: Harmonizome dataset LINCS L1000 CMAP Chemical Perturbation Consensus Signatures
Set type: small molecule perturbation
Association: gene-small molecule associations by differential expression of gene following small molecule perturbation
Measurement: gene expression by L1000 assay

Increased expression (5):
- TUBA1B (tubulin alpha 1b)
- SUV39H1 (SUV39H1 histone lysine methyltransferase)
- CRYAA (crystallin alpha A)
- A4GNT (alpha-1,4-N-acetylglucosaminyltransferase)
- CASP10 (caspase 10)

Decreased expression (4):
DCUN1D4, NFATC3, MEF2C, MAP7
